# Sip1 Cortical Interneuron Migration GSE35616 1

Organism: Mus musculus
Source: Enrichr library RNAseq Automatic GEO Signatures Mouse
Set type: genes differentially expressed between conditions of a GEO RNA-seq study

Up-regulated or higher (249):
Fhad1, Ryr3, Faah, Adam23, Glyctk, Rapgef5, Mical2, Hs6st3, Mcc, Kirrel3, Zfp609, Khdrbs3, Sncaip, Fam117b, Chn2, Cxxc4, Arfgef3, Klhdc10, Sdk1, Itga3, Pcdh18, Dach2, Nnat, Fblim1, Nkain3,
Spry1, Bscl2, Dtx4, Grin2b, Kcnq3, Klhl13, Gprasp2, Map2k1, Ptprg, Sdk2, Dkk1, Csmd2, Wnt5a, Pde1a, Robo2, Plekhh2, Capn6, Parvb, Nuak2, Tln2, Cbln2, Prag1, Slc4a8, Igsf21, Zfp827,
Pcsk2, Cdh8, Slc35f3, Sertad4b, Npnt, Tub, Slc35b4, Vwa5b1, Ksr2, Arg2, Dlgap3, Pcdh10, Mllt3, B630019K06Rik, Sesn3, Smarca2, Rnf112, Nrsn2, Lrrn1, Cadm2, Nipal3, Hrh3, Unc5b, Tenm1, Acsl1,
AC152063.15, Cerk, Cdv3, Rxfp3, Ctnnd2, Dab1, Ntng1, Lsamp, Slc36a4, Pxylp1, Camk2a, Lats2, Mest, Carmil1, Robo1, S100pbp, Dusp8, Tlr5, Galnt14, Rgs8, Sntg2, Col6a4, Shisa9, Apbb2, Pcdh11x,
Rtl5, Slc5a3, Sytl5, Col25a1, Rreb1, Olfm2, Plcl1, 2510009E07Rik, Ndn, Prkcb, Galnt10, Kcnj6, Megf10, Hmgcll1, Magel2, Ntn1, Ntmt2, Nkx2-1, Tmem178b, Pth2r, Dnmt3b, Susd4, Maged1, Stat3, Mycbpap,
Pdzd2, Rit2, Atp2b1, TMEM28, Pdgfa, Dach1, Hap1, Usp29, Onecut2, Sobp, B3galt2, Uchl1, Aff2, Adamtsl2, Dlk1, Hepacam2, Mpdz, Celf6, Cdh7, Pcp4, Nt5dc3, Adcy5, Slc16a14, B3gat2, Myo5b,
Tppp, Man1a, Tecta, Ascl1, Dpf3, Tox, Wipf3, Rims4, Rgma, Mbp, Dpcd, Slc14a2, Csmd3, Fli1, Pkia, Pgap1, Cntn5, Bcar3, Mpped2, St8sia4, Tbc1d30, Cnmd, Shisal1, Dlg5, Rhpn2,
Itm2c, Nova1, Syt14, Lemd1, Cdh4, Dusp4, Slc27a2, Rap1gap2, Pnma8a, Epb41l3, Slitrk5, Ralyl, Rtl1, Prmt8, Tead1, Peg3, Cntnap2, Arhgap18, Fbxo3, Adgrb2, Srgap1, Enc1, Kcnh1, Prkca, Fem1b,
Stxbp6, Nlk, Pnoc, Nyap2, Zbtb20, Far2, Gpc4, Ptn, Man2a1, Scube3, Dbpht2, Traf3, Gad2, Slc24a3, Psd3, Nalcn, Htr1a, Samd5, Negr1, Acvr2a, Ccdc92, Spry2, Rorc, Chodl, Dner,
Flrt3, Penk, Ildr2, Chn1, Marchf4, Efna5, Zdbf2, Angpt1, Cers6, Syt6, Vwc2l, Nap1l5, Slc27a3, Trib2, Slco3a1, Parm1, Nap1l3, Abat, Gm9892, Hs6st1, St18, Tmem200a, Syt5, Tent5a

Down-regulated or lower (250):
Ccna2, Cdk19, Nr6a1, Grm5, Pdzrn3, Atad2, Gprc5b, Pcdh8, Ankrd50, Vstm2a, Nbea, Spry4, Smoc1, Mfsd8, Gm13889, Snn, Phf20l1, Coro2b, Arl4d, Gpr155, Sipa1l2, Fkbp5, Dlgap2, Blm, Elovl2,
Shtn1, Nr5a2, Nxph2, Phlda1, Slc2a4, Elfn1, Adamts5, Adamts1, Gfpt2, Mcm7, Bcl2l11, Rara, Cyth1, Etv5, Cntnap4, Dlx6, Prim1, Tcf4, Rhobtb1, Tmem35a, Dact1, Bend4, Lmnb1, Chl1, Cxcr4, Igfbp4,
Rps6ka5, Plekha1, Calb2, Sh3rf3, Mettl8, Tuba1b, Uhrf1, Tgfb3, Adgrl2, Ets1, Cdc7, Gmnn, Ubash3b, Grik1, Gria4, Maf, Ncoa1, Pxdc1, Cdca7, Syn2, Fjx1, Egfr, Kitl, Mtss2, Calb1,
Gpr21, Hdac5, Pola1, Grm4, Erbb4, Sms, Stk32c, Rell1, Brinp3, Dennd2a, Brinp2, Scube1, Gm20474, Pde4dip, Cbfa2t3, Cited2, Serinc5, Ror2, Rbfox3, Sox10, Tmc7, Birc5, Gpm6b, Slc32a1, Bach1,
Cdk14, Cux1, Dscaml1, Gria1, Dmd, Ccnd2, Mafb, Arl5a, Efnb2, Pdgfra, Iqsec1, Gpr17, Usp1, Grik3, Ptprt, Pbx1, Lgals1, Dbf4, Pou4f1, Thra, Abtb2, Zeb2, Rasa3, Rpp25, Nmral1,
Pclaf, Tfdp2, Rassf2, Neb, Large1, Chst15, Cttnbp2, Dgkg, Npas1, Fgf12, Hmgb1, Zfp608, Peak1, Pcna, Abracl, Pde2a, Npas3, Klhl32, Rest, Dpp10, AI593442, Rgmb, Mfap4, Ksr1, Tbc1d2b,
Smad3, Prr11, Mcm6, Neto1, Angel1, AA415398, Syndig1, Sp9, Bach2, Setbp1, Klf8, Mpped1, Kcnh3, Amot, C1qtnf1, Bcl9, Kntc1, Cacnb4, Spats2, Frmd5, Golm1, Slc29a2, Csrnp3, Ca2, Aqp11,
Kcnn2, Inka2, Gpr83, Bcar1, Cux2, Shroom2, E2f7, Cspg4, Ap3b1, Bmf, Epb41l4a, Sh3rf1, Nin, Ptchd4, Chst3, Tox2, Grip1, Trim13, Mybl2, Tmpo, Prdm1, Matn4, Kctd4, Gm28035, Kcns2,
Cntfr, Col19a1, Ackr3, Cotl1, Ism1, Tcim, Nr2f1, Nxph1, Spire1, Dsel, Sema3a, H2az1, Ntrk2, Fam135b, Apba1, Ppm1h, Epha5, Rrm2, Galnt6, Fgd3, Mef2c, Zbtb16, Rprm, Thbs1, Usp28,
Draxin, Rnf13, Sema3f, H1f0, Tmem132c, Slain1, Id3, Ttc28, Olig1, Pgm1, Dlgap1, Spns2, Pcna-ps2, Ndc80, Zfp704, Wls, Nab2, Il1rap, Nudt4, Rxra, Mob3b, Mmp17, Gm45062, Cdc45

Study: GSE35616
